Organism: Homo sapiens
Source: Harmonizome dataset LINCS L1000 CMAP Signatures of Differentially Expressed Genes for Small Molecules
Set type: small molecule perturbation
Association: gene-small molecule associations by differential expression of gene following small molecule perturbation
Measurement: gene expression by L1000 assay

Increased expression (17):
- FABP1 (fatty acid binding protein 1)
- 1060P11.3
- MS4A12 (membrane spanning 4-domains A12)
- CRIM1 (cysteine rich transmembrane BMP regulator 1)
- PCK1 (phosphoenolpyruvate carboxykinase 1)
- SERTAD2 (SERTA domain containing 2)
- MYB (MYB proto-oncogene, transcription factor)
- TPSB2 (tryptase beta 2)
- PDGFC (platelet derived growth factor C)
- VAV3 (vav guanine nucleotide exchange factor 3)
- CA1 (carbonic anhydrase 1)
- CPA3 (carboxypeptidase A3)
- HSD11B2 (hydroxysteroid 11-beta dehydrogenase 2)
- FGFR3 (fibroblast growth factor receptor 3)
- TIMP1 (TIMP metallopeptidase inhibitor 1)
- SATB2 (SATB homeobox 2)
- DSC2 (desmocollin 2)

Decreased expression (9):
SLC25A36, SORD, CPS1, EIF4G1, NTS, ZBTB35, BACE2, MTUS1, CHGB

Set: BRD-A16332958_-666_MCF7_6.0_h_10.0_um
